Pentamidine (isethionate)_NCI-H23
Homo sapiens, Harmonizome dataset Tahoe Therapeutics Tahoe 100M Perturbation Atlas

Pentamidine (isethionate) perturbation in NCI-H23 cell line (Tahoe Therapeutics)

Set type: drug perturbation
Association: gene-drug perturbation associations by differential expression of gene following drug perturbation
Measurement: gene expression by RNA-seq

Increased expression (100):
AKAP12, HSP90AB1, YBX3, VIM, HSP90B1, PTMA, NPM1, RPS3, SET, EIF3A, TPM3, EHBP1, GBE1, KDM3A, KTN1, RPS2, CENPF, PRPF40A, ARPC2, RPL14, ASH1L, MDGA2, COPA, RPS12, ZFC3H1,
CALM2, RERE, VCL, AKAP10, RPS27A, RPL37A, MACF1, MXI1, GNAI3, BNIP3L, RRM2, RLF, LRRFIP1, UBE2V2, RBM25, ANKRD36, GOLGA4, ARFGEF2, AKAP9, ZNF638, CHIC2, CEP250, NTSR1, AKT3, BIRC6,
ARHGAP5, PNN, TRIP12, LUC7L2, NF1, TPR, CBFA2T2, EIF4A2, HADHA, BTBD9, RPS8, THOC2, ERC1, GDI2, EEF2, HDGF, EIF4G3, ANKRD12, ARID4B, APP, SCAF11, NCOA6, EIF4B, SUCO, SSR1,
PHLDB2, ANO6, TNIP1, PRRC2C, RBM15, TAF15, YBX1, OGA, ITSN1, AFF3, PTK2, RASA2, DARS1, MMP12, CHD7, DOCK5, PAN3, SCD, ABL2, CAVIN1, DLGAP5, LMO7, MEF2A, CNOT4, GIGYF2

Decreased expression (100):
TFPI2, GAPDH, TPI1, POTEF, POLR2A, PABPC1, EGR1, PHLDA1, HSP90AA1, TXNRD1, ATP1B3, RPLP0, HMGA1, UBE2H, EXT1, CCNL1, PFN1, TMSB10, PDE4D, EIF4A1, PCBP2, PCNX1, NCOA7, RPLP1, SRGAP1,
VDAC1, MYL12B, RPL35A, ELL2, CAPZA1, SLC38A2, IGF1R, PRKDC, TUBA1B, EML4, EIF4G2, TM4SF1, PARP14, GSE1, KMT2E, PDIA3, ATP5F1B, SHC1, FTL, HNRNPH1, ZBTB20, IGF2, TWF1, KPNA4, HELLS,
LDHB, YAP1, EEF1A1, HNRNPA2B1, NHS, CREBBP, MGAT5, RPL35, MATR3, ZNFX1, H1-0, IPO7, CXADR, LOC112694756, ENO1, LRPPRC, TNFAIP3, RPS4X, SERBP1, ZFP36L1, EXOC4, HMGB1, P4HB, KLF6, ANXA2,
EIF5B, SLC7A1, ATP5F1E, CDK17, LIMA1, LUC7L3, ZSWIM6, SETD5, TRIO, PSMA7, AAK1, FUT8, ATXN2L, SEMA3C, PAICS, BPNT2, YWHAZ, PMEPA1, SEPTIN7, CCND1, BAZ2A, PRRC2B, DNAJA1, NIPBL, HNRNPM
